Organism: Homo sapiens
Source: Enrichr library Sciplex Drug Perturbation Signatures 2025
Set type: genes differentially expressed after treatment with a drug or compound
Resource: https://jaspar.elixir.no/

Up-regulated or higher (499):
E2F3, FERMT3, RPLP1, MTHFR, RPL11, PCDHB16, RUNX1, GIGYF2, TPST2, SPTSSB, NLRP1, SPRED2, POLK, KANTR, NCOA1, PIGU, MEAF6, NR3C1, MZF1, TYW1B, BCAS3, DYM, ARMH4, ST8SIA6, NAP1L1,
CCDC91, COG5, CST3, UBE2B, EIF6, MFGE8, EPB41, ARHGAP15, CHD9, ADAMTS14, OAZ2, MPC2, LATS1, MBNL1, FAM222B, NBPF12, ATP2A2, TPT1, RNF213, RPSA, CAMK2G, VTI1A, SAFB2, SNRNP200, DEPDC5,
ARIH1, SUCO, RRBP1, PATL1, LEF1, ZNF169, CAB39, PI4KA, GTF2IRD1, EIF3B, CRADD, FDPS, GPBP1, PACS1, CPSF6, SUMF1, ST6GAL1, BUB1, SEC24D, HACD3, UBA2, SLC2A3, PRKCB, SAMHD1, CCND3,
ABL1, TMF1, CPED1, GRB10, PDE8A, RPL6, NAA11, ACD, RPS29, TPM4, CHIC2, DIDO1, MED15, SLC30A9, LTBP1, MCUR1, WDR12, TUSC3, PTEN, TGFB1, TDG, HDLBP, ERBIN, POTEF, KDM5C,
KIAA0232, RPS8, STAT3, XPO7, MRNIP, AARS1, ARL15, FAM120B, DYNLL1, MORC3, RPLP2, SEC31A, LAPTM5, PAICS, STXBP5, XPO1, RASSF3, ARL8B, RPS2, ZCCHC7, RPL34, BRWD1, PIP5K1A, TBL1XR1, EDRF1,
AAMDC, PRKRA, GRAP2, MTRFR, FXYD5, DCP1A, FNBP4, MTERF1, USP32, COG1, AFF1, CYRIB, REV1, H3-3B, KIAA0319, EIPR1, CLCN3, GLE1, WDR4, GTF3C1, ABCC4, YES1, FANCI, SORT1, IARS1,
GOLGA1, RAI14, NUP107, SMG1, CELF1, SERTAD2, DAND5, TAFA2, ARHGAP21, RNF121, PAXIP1, RHOA, TSPAN5, DENND4C, COP1, IGF2R, SKIC3, P4HB, ARRB1, FLT1, ACSS2, ETNK1, HNRNPK, EAPP, APLP2,
ANKRD23, UBE2J2, RTN3, UBR2, SLC2A1, NSD3, RCOR1, MEF2C, ARID4B, KRT18, ZMYM4, UBE2H, HBG1, ZC3H18, KDM4C, RPL28, MAPK1IP1L, NUP58, CPEB4, CNTNAP2, RNF145, IST1, SMCHD1, KIF2A, OSBP,
FCHSD2, UBAP2, ECE1, TXLNA, SLC9A1, ZEB2, TNFAIP8, VPS8, ETV5, SH3GL1, MTDH, RNF111, CMC4, KAT2B, GSPT1, FNBP1, ACYP2, PHLPP1, TOX4, DOCK11, PDIA6, URI1, TSTD2, ATP1B3, EPC2,
EIF2AK1, VDAC2, SPPL2A, MAP2K5, ZHX3, MYO1D, PI4KB, HSP90B1, ENDOD1, CREB1, MPC1, NSUN6, EVI5, CDK5RAP2, WIPF2, SLC25A36, WEE1, HSPA5, ATP5F1B, DNAJC1, VEPH1, SREK1, CASS4, RPL15, ARHGAP18,
PLEKHB2, ATOSA, EEF2, HIC2, GNB1, AGAP3, BABAM2, ARPC1B, HIF1A, RBBP6, GTF2E2, ABHD18, KRT8, DST, RALY, PITRM1, COPA, PRMT2, EXOSC6, AIG1, LMAN1, TOR1AIP2, ATXN3, EZR, EMSY,
TRPC1, STAG2, PDIA3, CCT2, RPS11, TRIM25, CALU, IFNAR2, PEAK1, DLG1, TAMM41, NUP54, NFATC2, STAU1, PAIP2, MAPKAPK2, NPM1, VGF, CHD6, BSDC1, ZNF644, UBE2E2, SCN9A, PIGL, ACTN4,
PARD3B, BRIP1, AKAP9, CBFB, DEK, MYLIP, WDR62, SLC25A12, MAST2, CEP89, CBL, RPS14, SIK3, MINDY2, CHD1, SYNRG, ORC3, PTGES3, SLC7A5, COX4I1, SORCS1, ZNF789, KDELR1, MYO9B, DMD,
FSCN1, RPL18, CNTROB, RB1CC1, MMS19, ADGRV1, ARHGAP6, HMGXB4, KDM5B, IL23R, WDSUB1, NKTR, QKI, IBTK, LMNA, H4C8, SLC38A5, PGK1, PCMT1, SUPV3L1, TTC21B, AHDC1, LRSAM1, EIF3D, P4HA1,
CCNY, CCDC32, FYCO1, FLOT1, SMC4, SUCLG1, SDF4, ESYT2, SLC25A1, CC2D1A, UBA52, KDM2B, RIOK3, STAM, TRIM66, BCL6, VMP1, SREK1IP1, TXK, PHKB, FNDC3B, MACF1, POFUT3, N4BP1, SORBS1,
GAN, GALNT12, RBFOX2, RPS3, QRICH1, KPNA6, KIAA0513, DCAF6, SLC5A3, PPP2R5C, SLC9D1, CTNNA1, ZMIZ1, RNF38, MUSK, RPS6, ACER3, PKP4, MAP4K3, GPSM2, CCDC47, DIAPH3, GABBR1, TNIK, DOCK2,
HNRNPD, NDUFS4, SEM1, ANK3, RHAG, CCM2, UBXN7, PPP3CB, TBC1D7, ROCK2, FTO, GOLGB1, CCSER2, PRPF40A, BACH2, HDAC8, MYO3B, DNAJC5, YOD1, PDLIM5, TFRC, MAPK6, SPAG9, SLC33A1, MAU2,
RPS6KA3, ASH1L, ACSL3, EPAS1, PKN1, TUBA1B, TMED9, DNAH14, MECP2, RYR1, BIRC6, BTBD9, TCF12, GIT2, NUCB1, ZBTB7A, RICTOR, SMAP2, DDX10, CD47, POLD3, SKA2, CMIP, PIK3CB, FBXL13,
HP1BP3, SLC6A8, HS2ST1, ZC3HAV1, TSC22D1, TMEM217, SENP7, DLK1, SULF2, NBAS, PSMB7, ARHGAP24, IQGAP1, LIMK2, PABPC4, RNF217, TSEN2, NF1, HELZ, MARCHF7, ADAM10, ATP11B, ZNHIT1, SSBP2, IGF2BP3,
STAU2, CRY1, TXNDC11, GALE, RABIF, NFATC3, VPS26C, POLR2L, ATAD2B, TPX2, LOC112694756, DMXL2, MYCBP2, RDX, ITGA5, RPL19, CTSD, ANTXR2, ELL2, MTF2, REEP5, CCDC7, NR2C2, ATP5MC3

Down-regulated or lower (499):
ABCC1, ABL2, ABO, ACSL4, ADD3, AFDN, AFG2A, AGPS, AHCTF1, AK8, ANK1, ANKRD11, ANKRD17, ANKRD52, ANLN, ANXA4, AOPEP, AP3B1, ARB2A, ARHGAP11B, ARID1A, ARID1B, ARID2, ARL6IP6, ARMC8,
ASAP1, ASCC3, ATAD2, ATF5, ATG5, ATG7, ATP6V0A2, ATXN7L1, AZIN1, B2M, BAZ1B, BAZ2B, BCAT2, BCL2L1, BLTP2, BLTP3A, BLZF1, BMAL2, BPTF, BRAF, BRD3, BTBD1, BTBD7, CALR, CANT1,
CAPN2, CAPNS1, CAPRIN1, CAPZB, CCT3, CCT7, CDC27, CDC42SE2, CDC45, CDCA8, CDIN1, CDK13, CDK6, CDR2, CDYL, CENPC, CENPF, CENPI, CENPN, CEP192, CEP290, CEP350, CFLAR, CHCHD3, CHD4,
CHML, CHST11, CKAP5, CKB, CLASP1, CLASP2, CLN6, CNKSR3, CNOT10, COA1, COMT, CORO1B, CRKL, CSDE1, CSMD1, CSNK1A1, CTNNB1, CTSC, CUL1, CUL3, CUL4A, CUX1, CYP20A1, CYREN, DBT,
DCAF10, DCAKD, DCP2, DDX56, DHDDS, DHRS3, DHX30, DIP2B, DLG5, DLGAP3, DNAJC11, DNAJC2, DOCK8, DOCK9, DPY19L1, DRC8, DSTYK, DYNC1LI2, DYNC2I1, ECHDC1, ECPAS, EEA1, EEF1D, EFTUD2, EGLN1,
EIF3A, EIF4G1, EIF4G2, EIF4G3, EIF5AL1, EIF5B, ELP6, EML4, ENO1, EPS15, ERI3, ESCO1, EVL, EXO1, EXPH5, FAM117A, FAM168A, FAM178B, FANCA, FANCC, FBXO11, FBXO17, FBXO42, FCHO1, FDFT1,
FGF13, FHIT, FLNA, FLNB, FLNC, FOXJ3, FOXK2, FRYL, GABRG3, GALK2, GALNT2, GART, GFOD1, GOLPH3L, GPBP1L1, GSR, H3C4, HBA2, HBZ, HDAC7, HECTD1, HERC4, HIPK2, HLTF, HM13,
HMBS, HMGB1, HNRNPF, HNRNPU, HPCAL1, HSP90AA1, HUWE1, ICE1, IGF2BP2, IKBKB, ILF3, IMMP1L, INO80, INTS9, IPO7, IQGAP2, IREB2, JMJD1C, KANSL1, KCTD20, KDM3B, KDM6A, KHDRBS1, KIDINS220, KIF13B,
KIF14, KIF18A, KIF20B, KLHDC10, KLHL22, KMT2C, KPNA1, KPNB1, KRI1, L2HGDH, LARP1B, LMBR1, LONP1, LRBA, LRP8, LRPPRC, LRRC8B, LRRFIP2, LSM12, LUZP1, LYRM4, MACC1, MACO1, MACROD1, MAN1A2,
MAP2K7, MAPK1, MARCHF6, MARF1, MARK4, MBD4, MCAM, MCM10, MCM8, MCM9, MCU, MDN1, MECR, MED13L, MEIS2, METAP2, MFHAS1, MFN1, MGA, MGAT5, MIPOL1, MKI67, MKLN1, MLXIP, MMS22L,
MOB1B, MPHOSPH9, MRPL48, MSH3, MTCL2, MTOR, MYB, MYO18B, MYO19, MYSM1, NAA15, NAA50, NBEAL2, NCAM2, NCOR1, NDUFAB1, NDUFB9, NEK7, NFE2L2, NIPSNAP2, NPC1, NRIP1, NUDT3, NUFIP2, NUP153,
NUP155, NUP160, NUP188, NUP205, NUP214, NUSAP1, OGG1, OXNAD1, PAFAH1B1, PCLAF, PCMTD1, PCSK7, PDCD11, PDCD6, PDE3B, PDE4A, PDIA4, PDZD8, PFKFB4, PHACTR4, PIBF1, PICALM, PIF1, PIP5K1C, PITPNA,
PKIB, PKN2, PLCB1, PLCD1, PNKD, PNPT1, POLR1B, POLR3E, POM121C, PPA1, PPARGC1B, PPIL2, PPM1F, PPP1R21, PPP2R2A, PPP2R5A, PPP2R5E, PPP6R3, PPT1, PRAME, PRELID2, PRIM2, PRKAA1, PRKAR2A, PRKAR2B,
PRKCA, PRKDC, PRKRIP1, PRNP, PRRC2B, PRRC2C, PSMA1, PSMD14, PSMD4, PTK2, PTK2B, PTMA, PTPN12, PTPRJ, PUM1, R3HDM1, RAB27A, RAB33B, RABGAP1L, RANBP1, RANBP2, RANBP9, RB1, RBBP5, RBM26,
RC3H1, RCL1, RCSD1, RELN, REPS1, RERE, REV3L, RHEB, RHOH, RNASE3, RNF138, RNF157, RNPS1, RORA, RPF2, RPS13, RPS15, RPS6KA5, RPS7, RRP1B, RSU1, RTN4, SACK1A, SCAF11, SCAI,
SCFD2, SDC3, SDHB, SELENOF, SENP1, SETD2, SF3B3, SFSWAP, SGMS1, SHARPIN, SKI, SLC1A5, SLC25A13, SLC25A17, SLC25A21, SLC38A1, SLC3A2, SLC44A5, SLC6A6, SLC7A6, SLTM, SMAD3, SMARCA2, SMARCC1, SMYD3,
SND1, SNRNP40, SOX6, SPATA17, SPTA1, SRP72, SRPK1, SRSF4, SSBP1, SSBP3, SSH1, SSR1, SSX2IP, ST3GAL2, ST3GAL3, STIM1, STK24, STK40, TAF15, TANC2, TAOK1, TASOR2, TASP1, TBC1D14, TBC1D5,
TET2, TFCP2, TFDP2, TGFBR1, TGFBR3, THRAP3, TIAL1, TIAM2, TIMM44, TLK2, TM2D1, TMCC1, TMEM131, TMEM181, TNPO3, TOMM70, TPI1, TRAP1, TRIM28, TRPM7, TRPS1, TTC17, TTC28, TTC7A, TUG1,
TXNL1, UBA1, UBAP2L, UBE2D2, UBE3C, UBE4A, UBL4A, UBR4, UBTF, UPF1, UPF3A, UQCC1, UQCRH, USP15, USP24, USP33, USP40, USP48, UTRN, VCL, VKORC1L1, VPS13D, VPS36, WARS1, WASHC4,
WDR36, WSB1, WWOX, XPR1, XRCC4, XRCC5, ZBTB11, ZBTB5, ZCCHC8, ZDHHC14, ZFAND3, ZFPM2, ZMPSTE24, ZMYM2, ZNF106, ZNF124, ZNF280B, ZNF292, ZNF431, ZNF609, ZNF83, ZRANB3, ZSCAN5A, ZXDC

Set: K562 BRD4770 10NM 24H
